Gene list: Carboplatin-6 mg/kg in Saline-Rat-Bone marrow-1d
Species: Rattus norvegicus
Database: Enrichr library DrugMatrix
Set type: genes differentially expressed in rat or human cells and tissues after a compound
Resource: https://ntp.niehs.nih.gov/drugmatrix/

Up-regulated or higher (295):
Fam117a, Gabarap, Sh3bgrl3, Arhgdib, Fastkd2, Atp6ap2, Mgat3, Hsbp1, Banf1, Zfc3h1, Rab5if, Lypla2, Tspan3, Papola, Ghdc, Septin5, Sdcbp, Zfx, Tyrobp, Laptm4b, Smim14, Calm2, Acp5, Rps19, Pcbp1,
Mgst1, Acsl4, Hnrnpf, Pdlim1, Usp14, Son, Fgl2, Stt3b, Fbxl5, Macroh2a1, Arf4, B3GNT1, Cul5, Fcf1, Snx3, Plac8, Cd74, Vamp2, Mrps5, LOC685548, Mdh2, Mcm5, Cbln2, Emb, Fhl1,
Hip1r, Spcs3, Acta1, Gbe1, Acta2, Rad23b, Sypl1, C2, Rps5, Hmbs, Cks2, Ciao2b, Fem1b, Rpia, Wdr1, Nfe2, Ddx27, Rnaset2, Ndufb7, Llph-ps1, Rmnd5a, Usp33, Rrp7a, Pecr, Tfrc,
Popdc2, Cotl1, Ivns1abp, Rhog, Clcn1, Cd44, Id2, Fcmr, Dnaja2, Cstb, Ptpn11, Rbm39, Inpp5b, Tgoln2, Icam1, Fam193b, Ifit1, Snrpel1, Hypk, Npy, Fech, Ankrd13c, Atp6v1f, Ran, Rpl6,
Pts, Tacc3, Maf, Dohh, Atp5pb, Hp, Copa, Arrb2, Ca3, Ankrd10, Srgn, LOC120102456, Cnot7, Ldhal1, Amfr, Abhd8, Ldha, C1qc, Clta, Nop10, Dstn, Gripap1, Tacr1, Igfbp5, Papss1,
Vwf, Arl8b, Rps20, Kdelr2, Kcna2, Bkgd, Hmgb1, Tnfsf13, Rps11, Selenoh, Shmt2, Stradb, Gmfg, Bcap31, Lgalsl, Npc2, Qki, Cd37, Prpf39, Rnpc3, Gsta2, Lcp1, Luc7l2, Mta2, Pld2,
Tmed7, Ccni, Tomm22, Manf, Pacc1, Cs, Cldnd1, Col10a1, Rrm1, Sf3b3, Thada, Dnajc8, Rpl29, Polr2g, Baat, Zfp638, Faap24, Ptpn6, Fcnb, Topbp1, Akt1, Sub1, Scn4a, Uqcrh, Tmem86a,
Hrg, Rbm25, Cfl1, Prkd2, Cenpt, Snx5, Atp5f1a, Tmem128, Ube2j2, Evi2a, Dock8, Vps51, Stard7, Ibsp, Pklr, Ggh, Ostf1, Eif3h, Lyz2, Anxa1, Txn1, Ypel4, Zc3h15-ps3, Pabir1, C1qa,
Cpne3, Psmb4, LOC366772, Slc40a1, Ubl3, Pdcd6ip, Prg2, Glul, Tagln2, Atp6v0b, LOC100910973, Tmcc2, Lage3, HIAT1, Gatad1, Fth1, Tram1, Cdc50a, Grpr, Cxxc5, Ap1s2, Rack1, Mtpn, Rnf130, Tmed2,
Farsb, Rnasek, Myl11, Atp6v1a, Tmem50a, Rps7-ps20, C1qbp, Tm9sf2, Cd48, Cr1l, Bri3, Krcc1, Itpa, Rilpl2, Uqcrc2, Asic3, Ceacam1, Glod5, Lyl1, Jchain, Rpl35a, Cox5a, Tpm4, Pgam1, Taldo1,
Ckm, Msl1, Skap2, Tpt1, Bpgm, Tk1, Tmem183a, Irf7, Tmed9, Rps17, Rbm3, Cd1d1, Arl2bp, Col9a2, Prr13, Cdca4, Uba2, Pnrc2, Smpd1, Adora3, Cndp1, Nudt4, Chchd3, Nnt, Tmed10,
Ndufb5, Ca2, Dusp7, Phf2, Bzw1, Diaph1, Bin1, Apoa1, Selenof, Nme2, Copb2, RGD1561181, Rai14, Ccng1, Rheb, Capn15, Dapk1, Psenen, Rps8, Syvn1

Down-regulated or lower (305):
Abcb10, Abcb6, Abcf1, Abtb1, Acly, Acyp1, Aif1, Akr1a1, Alad, Alas2, Alox15, Alox5ap, Anapc11, Anapc15, Anapc2, Anp32e, Ap2m1, ARD1, Arf5, Arhgef12, Arl4a, Arl5c, Asns, Atg101, Atg16l1,
Atp5f1d, Atp5mc1, Atp5mc3, Atp6v1c1, Bap1, Baz1a, Baz1b, Bcas2, Bloc1s2, Bola1, Brpf1, Bsg, Btg2, Bysl, Cabin1, Calm3, Cc2d1b, Ccdc12, Ccdc47, Ccdc59, Ccne1, Cdca8, Cib1, Clk4, Cln6,
Cnot8, Cnot9, Col1a1, Copz1, Cox17, Cpeb4, Crebbp, Creg1, Ctbp1, Ctdsp1, Cyb5a, Dazap1, Ddx1, Ddx39a, Dek, Dnajc9, Dnmt1, Dus1l, Dusp2, Dut, Eef1b2, Eif2s1, Eif4a1, Eif5, Emc6,
Exosc7, Ezh1, Ezr, Fam111a, Fam120a, Fam76a, Fbl, Fbxw11, Fbxw5, Fcna, Fen1, Furin, Gadd45a, Gapvd1, Gars1, Gata1, Gda, Gjd2, Gnb1, Gpnmb, Gpsm2, Grn, Gtpbp2, Guk1, Gusb,
Gypc, H1f0, H2az2, Hal, Haus4, Hemgn, Hipk1, Hk1, Hmga2, Hmgn1, Hmox1, Hnrnpa1, Hnrnpm, Hopx, Hprt1, Hspa8, Ints13, Isca1, Kat2b, Kcnn4, Kel, Khk, Kifc1, Pnp, Kmt5a,
Kntc1, Lamp1, Lcn2, Lig1, Limd2, LOC682398, Lsm14a, Lsm8, Lyar, Lzts2, Manbal, Map3k12, Map4k2, Mbd3, Mcm4, Med25, Mgat1, Mki67, Mkrn1, Mmp9, Mpp1, Mpst, Mrfap1, Mrpl17, Mrps35,
Msrb1, Mvd, Mvk, Mxd3, Mybl2, Myh9, Ncaph2, Ncln, Ndufa5, Ndufaf8, Ndufb8, Nedd4l, Nlgn2, Nop53, Notch2, Npm1, Nsa2, Nsun2, Nucks1, Numa1, Odc1, Orm1, P4hb, Pcna, Pgap6,
Pglyrp1, Phospho1, Pi4ka, Pik3cd, Pitpnb, Plekhg5, Pmvk, Pom121, Ppa1, Ppie, Ppp1cc, Ppp1r9b, Prc1, Prcc, Prdx1, Prdx2, Prelid1, Prf1, Prkd3, Prpf4b, Prph, Psma1, Psmb10, Psmb3, Psmb7,
Psmc2, Psmc4, Psmd13, Psmd2, Psmd4, Ptp4a3, Ptpn18, Puf60, Rab27a, Rasa3, Rassf5, Rbbp7, Rbm10, Rbm8a, Rec114, Rexo2, Rfc3, Rnf10, Rnpep, Rpl10a, Rpl12, Rpl39, Rpp30, Rps15, Rps3a,
Rps6, Rrp1, Rsad2, S100a4, S100a9, Sae1, Samm50, Scmh1, Sdf2l1, Sdhb, Sec22b, Sephs1, Septin9, Serbp1, Sert1, Sf3b2, Slc6a18, Slpi, Smc1a, Smc3, Snw1, Sparc, Spc24, Srd5a3, Srsf11,
Srsf3, Srsf5, Stk10, Stk38, Stmp1, Supt16h, Tardbp, Tbc1d2b, Tbca, Tbce, Tcp1, Timm23, Tln2, Tmem126a, Tmem14c, Tmem256, Tmpo, Tnpo3, Tob2, Tollip, Tor1aip1, Tpcn1, Trak2, Trim28, Triobp,
Trir, Trrap, Tspan8, Tuba1b, Tubb4b, Tubb5, Ube2b, Ubl4a, Ubqln1, Ubqln4, Ubr4, Ucp2, Urod, Use1, Usf2, Uso1, Vim, Wbp2, Wdr45, Wipf1, Wnk1, Xpo7, Ybx1, Ybx3, Ypel3,
Ythdf1, Ywhag, Zbtb7a, Zeb1, Zfp469
